Organism: Homo sapiens
Source: Enrichr library Proteomics Drug Atlas 2023
Set type: proteins whose abundance changes after treatment with a compound
Resource: https://www.nature.com/articles/s41587-022-01539-0

Up-regulated or higher (144):
SUPT7L CEP104 TBC1D7 RETREG2 PLEKHG6 CORO2A TMEM135 ZNF436 SF1 RBL2 GPANK1 SH3RF2 ELOF1 MSL2 MTRF1 IFITM3 ZNF814 TIMM10B MADD HNRNPU AP5S1 BLOC1S5 TSN MCRIP1 NFYA
RWDD1 MACC1 ABHD5 DUSP6 NOTCH3 NDUFA3 HMGXB4 SNTB1 ALG14 EVA1C NOP10 TRMT112 GNG5 PLEKHG1 NDUFB8 ARHGEF35 NUTF2 LYST TMPO ATG3 LPIN2 PPP2R2B FAM219B TPM2 FZD1
SIMC1 ZNF670 ZNF536 DOT1L PTMA PACRGL ABCC10 RNF41 HFE ZNF264 EED GTF2A1 HAPLN3 TIMM21 CACHD1 FCF1 PRKAA2 PDCD4 ZC3HAV1 MT1F PLIN2 WDR89 AOC1 CLDN3 HAUS7
RPE SYTL2 ERH DRAP1 TRAPPC2 GALNT12 S100A2 PROS1 NSDHL IRF7 UQCRH RAB11FIP4 MEX3A PTRHD1 ZNF35 CABLES1 MSMO1 STK33 PRMT6 TPM4 ANAPC11 TAPBP PCSK9 SIKE1 OGG1
CKS2 FASTKD3 UBE2G1 CARD10 TMEM263 CCDC85B MGST3 ANKRD27 COPZ1 ISG20 HMCN1 LIMK2 ZNF302 CLUH PLK4 ENO1 ZNF729 ANP32A TCF7 MPHOSPH9 TPM3 HYLS1 TSPAN5 PLEKHM1 TNFRSF6B
LIX1L DAP HMGB2 LETMD1 YBX3 ACE DNAH6 AFG1L AKNA PIMREG ZNF14 PGRMC1 PAQR7 CYBA RNF220 ARL14EPL PPP4R4 STMN3 SUB1

Down-regulated or lower (146):
- ABHD6 (abhydrolase domain containing 6, acylglycerol lipase)
- AGAP1 (ArfGAP with GTPase domain, ankyrin repeat and PH domain 1)
- ALDH1A1 (aldehyde dehydrogenase 1 family member A1)
- ANKRD13C (ankyrin repeat domain 13C)
- AZGP1 (alpha-2-glycoprotein 1, zinc-binding)
- BDH2 (3-hydroxybutyrate dehydrogenase 2)
- BPTF (bromodomain PHD finger transcription factor)
- BRMS1L (BRMS1 like transcriptional repressor)
- BTG3 (BTG anti-proliferation factor 3)
- CCAR2 (cell cycle and apoptosis regulator 2)
- CCNC (cyclin C)
- CD82 (CD82 molecule)
- CDK10 (cyclin dependent kinase 10)
- CENPI (centromere protein I)
- CEP57 (centrosomal protein 57)
- CHKB (choline kinase beta)
- CHN1 (chimerin 1)
- CHRD (chordin)
- CLEC16A (C-type lectin domain containing 16A)
- COL14A1 (collagen type XIV alpha 1 chain)
- COL6A3 (collagen type VI alpha 3 chain)
- COX10 (cytochrome c oxidase assembly factor heme A:farnesyltransferase COX10)
- CRELD2 (CRELD disulfide isomerase 2)
- CYTH1 (cytohesin 1)
- DCBLD1 (discoidin, CUB and LCCL domain containing 1)
- DEPDC5 (DEP domain containing 5, GATOR1 subcomplex subunit)
- DHDDS (dehydrodolichyl diphosphate synthase subunit)
- DISP1 (dispatched RND transporter family member 1)
- DLG1 (discs large MAGUK scaffold protein 1)
- DNAJC25 (DnaJ heat shock protein family (Hsp40) member C25)
- DNAJC5 (DnaJ heat shock protein family (Hsp40) member C5)
- DOP1A (DOP1 leucine zipper like protein A)
- DSE (dermatan sulfate epimerase)
- ERCC6L2 (ERCC excision repair 6 like 2)
- ERO1B (endoplasmic reticulum oxidoreductase 1 beta)
- F10 (coagulation factor X)
- F2 (coagulation factor II, thrombin)
- FAM110C (family with sequence similarity 110 member C)
- FAM133A (family with sequence similarity 133 member A)
- FAM86B2 (family with sequence similarity 86 member B2)
- FASTK (Fas activated serine/threonine kinase)
- FOXD2 (forkhead box D2)
- FRY (FRY microtubule binding protein)
- FZR1 (fizzy and cell division cycle 20 related 1)
- GAREM1 (GRB2 associated regulator of MAPK1 subtype 1)
- GPN3 (GPN-loop GTPase 3)
- GPRC5B (G protein-coupled receptor class C group 5 member B)
- HECW1 (HECT, C2 and WW domain containing E3 ubiquitin protein ligase 1)
- HELQ (helicase, POLQ like)
- HERC3 (HECT and RLD domain containing E3 ubiquitin protein ligase 3)
- ICAM5 (intercellular adhesion molecule 5)
- IER2 (immediate early response 2)
- IER3IP1 (immediate early response 3 interacting protein 1)
- INPP5J (inositol polyphosphate-5-phosphatase J)
- JRKL (JRK like)
- JUN (Jun proto-oncogene, AP-1 transcription factor subunit)
- KLHDC2 (kelch domain containing 2)
- KLHL8 (kelch like family member 8)
- LIPH (lipase H)
- LRRC58 (leucine rich repeat containing 58)
- LTN1 (listerin E3 ubiquitin protein ligase 1)
- MAP3K11 (mitogen-activated protein kinase kinase kinase 11)
- MPZL2 (myelin protein zero like 2)
- MTHFD2L (methylenetetrahydrofolate dehydrogenase (NADP+ dependent) 2 like)
- MTMR9 (myotubularin related protein 9)
- MTSS2 (MTSS I-BAR domain containing 2)
- MYH1 (myosin heavy chain 1)
- N4BP2L2 (NEDD4 binding protein 2 like 2)
- NDST1 (N-deacetylase and N-sulfotransferase 1)
- NDUFA11 (NADH:ubiquinone oxidoreductase subunit A11)
- NPDC1 (neural proliferation, differentiation and control 1)
- NPHP3 (nephrocystin 3)
- NRP1 (neuropilin 1)
- OGDHL (oxoglutarate dehydrogenase L)
- PANX1 (pannexin 1)
- PCLO (piccolo presynaptic cytomatrix protein)
- PCYT1A (phosphate cytidylyltransferase 1A, choline)
- PDE4A (phosphodiesterase 4A)
- PDZD11 (PDZ domain containing 11)
- PET117 (PET117 cytochrome c oxidase chaperone)
- PEX2 (peroxisomal biogenesis factor 2)
- PIP (prolactin induced protein)
- PKHD1L1 (PKHD1 like 1)
- PLCB4 (phospholipase C beta 4)
- PLD1 (phospholipase D1)
- PLEK (pleckstrin)
- PMFBP1 (polyamine modulated factor 1 binding protein 1)
- PNPLA2 (patatin like domain 2, triacylglycerol lipase)
- PPP2CA (protein phosphatase 2 catalytic subunit alpha)
- PPP2R5B (protein phosphatase 2 regulatory subunit B'beta)
- PRAME (PRAME nuclear receptor transcriptional regulator)
- PRR3 (proline rich 3)
- RAB22A (RAB22A, member RAS oncogene family)
- RCOR1 (REST corepressor 1)
- REX1BD (required for excision 1-B domain containing)
- RNF135 (ring finger protein 135)
- RNPEPL1 (arginyl aminopeptidase like 1)
- SBSN (suprabasin)
- SERPING1 (serpin family G member 1)
- SETD9 (SET domain containing 9)
- SGCB (sarcoglycan beta)
- SH3YL1 (SH3 and SYLF domain containing 1)
- SHFL (shiftless antiviral inhibitor of ribosomal frameshifting)
- SLC23A2 (solute carrier family 23 member 2)
- SLF2 (SMC5/6 complex localization factor 2)
- SMAD3 (SMAD family member 3)
- SPEG (striated muscle enriched protein kinase)
- SPOPL (speckle type BTB/POZ protein like)
- SRD5A3 (steroid 5 alpha-reductase 3)
- SRXN1 (sulfiredoxin 1)
- ST6GALNAC4 (ST6 N-acetylgalactosaminide alpha-2,6-sialyltransferase 4)
- STARD7 (StAR related lipid transfer domain containing 7)
- SYNE1 (spectrin repeat containing nuclear envelope protein 1)
- TAB3 (TGF-beta activated kinase 1 (MAP3K7) binding protein 3)
- TAF1A (TATA-box binding protein associated factor, RNA polymerase I subunit A)
- TEPSIN (TEPSIN adaptor related protein complex 4 accessory protein)
- TEX9 (testis expressed 9)
- TIGD2 (tigger transposable element derived 2)
- TLCD3A (TLC domain containing 3A)
- TMEM101 (transmembrane protein 101)
- TMEM237 (transmembrane protein 237)
- TMEM39A (transmembrane protein 39A)
- TMEM41B (transmembrane protein 41B)
- TMEM97 (transmembrane protein 97)
- TMEM98 (transmembrane protein 98)
- TNFRSF12A (TNF receptor superfamily member 12A)
- TP53 (tumor protein p53)
- TROAP (trophinin associated protein)
- TSC22D2 (TSC22 domain family member 2)
- TTLL4 (tubulin tyrosine ligase like 4)
- TTLL7 (tubulin tyrosine ligase like 7)
- TYRO3 (TYRO3 protein tyrosine kinase)
- TYSND1 (trypsin like peroxisomal matrix peptidase 1)
- UHMK1 (U2AF homology motif kinase 1)
- USP43 (ubiquitin specific peptidase 43)
- UTP14C (UTP14C small subunit processome component)
- VGF (VGF nerve growth factor inducible)
- WDFY3 (WD repeat and FYVE domain containing 3)
- YPEL5 (yippee like 5)
- ZDHHC21 (zDHHC palmitoyltransferase 21)
- ZFYVE28 (zinc finger FYVE-type containing 28)
- ZNF165 (zinc finger protein 165)
- ZNF2 (zinc finger protein 2)
- ZNF839 (zinc finger protein 839)
- ZNRF2 (zinc and ring finger 2)
- ZSCAN31 (zinc finger and SCAN domain containing 31)

Gene set: 4,4-Dimethoxybenzil
